Organism: Homo sapiens
Source: Enrichr library Sciplex Drug Perturbation Signatures 2025
Set type: genes differentially expressed after treatment with a drug or compound
Resource: https://jaspar.elixir.no/

Up-regulated or higher (498):
ZBTB7A, EIF2S1, TPX2, UVRAG, ARL8B, FBXW11, FBXO11, EIF4E, ASH1L, CBFB, RPS9, CALM1, YY1, SSR4, UBC, TET2, EEF1D, NPAS3, PSMD6, GRB2, FZR1, LSM4, TAF3, AHDC1, TRAPPC6B,
MTCL2, PRR11, PCYT1A, ZKSCAN1, TMEM131, SEC31A, WWP2, MYH9, BTBD7, MEF2A, HSP90AB1, NUCKS1, MDK, FAM219A, FLNA, ATP6V0E1, GLRA3, ARHGAP35, ATP5MF, SPRED2, MAN2A1, MAZ, ORAI2, HIPK2, PPP1CA,
RPL32, AGAP1, SGCG, RBM8A, EZR, SRPK1, ARHGAP11B, RPN2, KTN1, SCRN1, MRTO4, ABCA3, AGFG1, MGLL, FTH1, CRK, CHLSN, MLXIP, PRKX, TANC2, SNF8, LMX1B, GALNT15, AGAP3, DNAJC2,
FRS2, LOXL1, ABTB2, PIEZO1, NEK10, HERC4, CENPB, FERMT2, ETV6, BICDL1, UNC13B, CASK, FBXO42, XKR6, ARFGEF3, S100A11, RPS6KA3, METTL16, SERF2, MYH14, SEPTIN9, MKI67, ACTN1, ERC2, GNAI2,
HERC6, CD164, IFIH1, KDM5B, UBE2Z, SQSTM1, PLEC, PPP1R12A, UBE2G2, INPP4B, NUMB, CUX1, ARID1B, MED13, SUCO, COL4A6, CKAP5, H1-10, ACER3, CHD9, PKM, STAT1, TRIO, APOD, UBE2R2,
TMSB10, NDUFB11, TPST1, NCOA3, RPL28, TMEM167A, RRP36, CSNK1G1, HSP90AA1, FBXW7, S100A10, MDGA2, DCAF7, PLK1, DTNA, ITPKC, TOM1L2, RAB5A, MAP3K9, LAMA5, LOC102724023, VCP, ARID4B, RDX, CUEDC1,
CSDE1, RAD23B, COX4I1, GAS2L3, TET3, ATP6V1D, PHACTR2, BICD1, CAMSAP2, GABPB1, TSC22D2, FOXA1, SF3B2, GFUS, LGALS3, PSMD4, GPSM2, GID8, ACTG1, TSTD1, SERINC3, FNBP4, TAOK1, ANXA2, GSK3B,
SCD5, IER3, PLCB1, RHOD, CEACAM6, SYTL2, PMPCA, ZNF609, TAOK3, AP1B1, TRAPPC12, USP32, CTSD, CAMK2D, CERK, USP36, LSR, THBS1, ERRFI1, CCDC83, KMT2E, OSBPL10, H3-3B, MAP3K7, RUNX1,
APP, LARP4B, TOP2A, BTAF1, JMJD1C, CCND1, MBOAT7, USP22, CDC42, SAMD4A, RNF4, ATP2B1, MED12, NRP1, OSBPL2, MAD1L1, KDM2A, GSTM3, PARD3, CSNK1D, HOMER2, GAPDH, CST3, NRXN2, RPL4,
BCL2L1, PTK2, KRT19, EIF4A3, SAMD8, CA4, RUVBL2, TOB1, ADGRL1, CTNNA1, ZHX3, ZNFX1, FUT8, UBB, PRRC2C, AURKA, SERPINA3, ARIH1, EPB41, ZFAND3, CXXC5, CLDN3, CCDC57, ASPM, CLTB,
ZNF800, VEZF1, SYNPO2, SLC25A24, PRDX2, PDLIM7, MYL6, RSL1D1, PTPRK, ATP6V0D1, PITPNC1, CAPN8, PDS5A, SENP5, RABL3, HELZ2, PI4KA, EDF1, RPL19, SULF2, MYO1B, PRPF40A, IFI27, PSD3, OGT,
BASP1, RPL39, PABPC1, SH3BGRL3, ADISSP, CD24, RNF103-CHMP3, RTL8C, RIGI, LCOR, NFAT5, CBFA2T3, NEBL, RASEF, KIAA0232, CDC73, HNRNPC, RPS27A, CDC42BPB, PIAS1, RAB10, ATG2B, OAS3, DLGAP5, EMCN,
PDSS2, MAPK14, SLC2A4RG, STK10, ATP6V1G1, EEF2, DCLK1, MBTD1, ZFR, EXOC4, TUBA1A, CYRIB, GLI3, GOLM2, STRN3, RPS15, CALML5, TSPAN15, CBX3, PLK2, DNM2, RHOC, RC3H1, MYO1E, SND1,
PPL, SYNRG, THSD4, SYT10, KPNA2, SAPCD2, SMARCA5, FBXL18, RPL13A, KNL1, EIF4EBP2, NAV1, AAK1, RCOR1, UBE2D2, NUFIP2, AHCYL1, PPDPF, PTPRE, RBMS1, GPX4, FNDC3B, GNPTAB, STK38, GNA12,
TMSB4X, PKN2, RPL37A, RPS27, MTCL1, RAB7A, OXA1L, PSMB7, JARID2, GPRC5A, LOC112694756, YWHAE, TACSTD2, GNAS, TAF6, PICALM, CAPN1, JUP, LGALS12, KIF4A, P4HB, CYBA, NHS, ATXN1, KPNB1,
TUBB, AAGAB, UBL4A, LRRC8A, TUBA1B, ELP4, RGS6, SPTBN1, KANSL1, RPS8, ATP5MC2, ERGIC1, PPFIA1, CDC50A, COMMD10, FLII, CENPE, NCOA2, ACTR2, RUBCN, EIF2AK2, CCNB1, RNF115, KRT18, RAN,
CRTC1, FRMD5, KIF14, BRD4, ATP5F1E, RALGAPA2, EEF1A2, KIAA1671, PRKCA, DEK, KIF18B, RRBP1, COPE, CKS2, PSMA7, SPSB1, GSTK1, POTEF, PARP14, ST3GAL1, CERT1, ROCK1, LPP, TRAF3, ABR,
SDHA, DNMBP, ABCC3, TNFRSF21, GULP1, GNB1, TP63, DOCK5, KATNIP, ELAPOR1, PA2G4, GSE1, RAB22A, MAP4K4, LLGL2, LGALS3BP, WIPI1, XIAP, RPL30, PRSS23, CDYL, MRTFA, SCCPDH, HSPA4, PUM3,
GTF3A, PACS1, KRT80, ACTN4, ANKRD11, SPAG9, STX8, GATAD2A, TCERG1, PMP22, HSPA8, HP1BP3, SCAF1, ITGB4, VPS72, TOP1, LRBA, STC2, TENT4A, ENO1, MCC, NBAS, CEP350, ASCC3, NIBAN2,
POMP, TNFRSF10B, CEP55, HECTD4, NR3C1, APOLD1, TUBB4B, ZNRF3, DHDDS, CAMSAP1, R3HCC1L, PGCKA1, SMARCA4, MB21D2, DLG5, RPL8, SYT12, ZNF217, RPL31, MACROH2A1, TMEM223, ARHGAP32, MUC5B

Down-regulated or lower (499):
GUSB, PAWR, DMTF1, SETDB1, MBD5, PBRM1, CELSR2, ESRP1, CARMIL1, EPB41L1, TMEM178B, SDHB, NCKAP5, ARL6IP5, KDSR, PREX1, SIPA1L1, TMPO, LRP10, LIN54, BPTF, SUPT3H, WASF2, XPO1, NDUFAF6,
LRIG1, FANCC, TBC1D5, HDGF, ASXL2, SFXN2, ELOF1, LRCH3, FANCM, ATE1, BTBD9, CAPN7, R3HDM2, RMND1, PRPF6, NFIB, CELSR1, PRLR, RPS6, CRYBG1, RANBP9, AMZ1, COX7C, MAP3K20, TPM4,
PHB2, CPSF6, GREB1, MICU1, ARL15, DAD1, SLC35E2B, FOXP1, CBX5, LTAP1, DDX17, KDELR1, TBK1, EMP2, CDK5RAP2, NRCAM, ZC3H8, ATAD2, ABCC5, CHD6, SPIDR, WASHC4, SLC25A2, MACROD2, MBTPS1,
NDUFS1, SRGAP1, CALU, SCFD1, ATP1A4, NMRAL1, RPL14, RASSF8, PUS7, TOM1L1, EIF4G3, BBX, SLC35B1, HACD3, BCL2, RCL1, TNRC18, PRKAR2A, BMP7, BRCA2, MLLT3, RAD51B, POLA1, CTBP2, IMMP2L,
SLC38A1, SYTL4, RPS23, USP37, IQANK1, CMSS1, DNM1, XPOT, TNK2, NUP214, PARN, UBE4B, ECPAS, HUWE1, MALRD1, EPHA4, MYB, NFATC2IP, SCD, POGZ, GABPB2, DPH6, MAP3K5, LRMDA, CAMTA1,
SLC25A16, UBE2H, MSH3, MDN1, EIF4B, SPOP, TMEM245, CEMIP2, NCAM2, SLC25A25, TSC22D1, NAP1L1, PUM2, CLIC4, BTRC, MINDY1, ST8SIA6, SLC24A3, ATRAID, DIP2C, LMAN2, SMYD3, MAGED2, CRADD, TLK2,
ATXN3, DIPK2A, PRPF8, RPL35A, RAB31, TRIM37, TMEM150C, IMMT, PDE8A, FOXN3, EXOC6, FBXL17, ATRNL1, PGR, PTPN13, SLC38A2, BDP1, PEAK1, NR6A1, PCLO, BLM, KMT2C, NCAPD3, UBAP2, MMS22L,
SYT1, KNTC1, TTF2, PPP3CA, MNX1, TRIQK, TENT2, GNAQ, CHST15, OGA, HECW2, EIF3A, DNMT1, DENND4A, PIP5K1A, LSM7, AGO3, APPBP2, TOP2B, CADPS2, MGP, ZNF431, MUSK, NT5C2, SCAF11,
CDV3, MLLT10, TLN2, HSPB1, IRS1, RPS3, TMBIM6, GAPVD1, TMED8, LRP1B, NOP58, HIP1, IGFBP5, SUMF1, MIA3, MED12L, RYK, RTN3, RPS18, RABGAP1, TTC28, GOLGA2, RBM39, MCCC1, ADGRG6,
ELP2, ENOSF1, LATS1, FANCA, MCM7, ARSG, PKP4, SH3D19, PROC, TRPM7, LDLRAD4, LRIF1, CAND1, VPS13A, FREM2, TGOLN2, SIN3A, BRIP1, MAP3K3, DDHD1, GTF3C2, PPM1D, ESR1, WWOX, HELLS,
STAG2, COX6C, NT5C3A, FDPS, TFF1, ROCK2, TECPR2, CALCR, DDI2, ZNF652, PCNT, CHD8, PEBP1, GPC6, IL17RA, CNKSR3, AVL9, NIPSNAP1, DSCAM, ARID5B, PRKDC, SLC4A10, CA12, PLXDC2, DOCK4,
RPS17, SACK1B, ADAMTS19, FANCI, HIVEP3, MAP3K11, CEP192, USP47, FGF12, CELF1, CLINT1, ADIPOR2, SLC38A9, SCUBE2, ABHD2, NECTIN2, RALGAPA1, DDX46, ADNP, GRHL2, NCKAP1, MTHFD1, AHCTF1, AK1, ASTN2,
CENPP, RHPN2, HIF1A, ZXDC, DIAPH2, RPS12, TRPS1, IGSF1, PARD6B, PDIA6, ANK3, RABGAP1L, RHOBTB3, CBR4, CAPZA1, NHP2, CASP8AP2, CSPP1, MRI1, ANKS1B, ATG10, SATB2, ADCY1, XBP1, PRKCE,
WIPF1, ESYT1, BIRC6, LARGE1, PTEN, ATXN7, PBX1, VMP1, TPT1, ZRANB3, ATOSA, ARL3, RSU1, KCNK6, PDZRN3, GTF2IRD1, RUFY1, ARB2A, TTC7A, SLC39A6, DENND4C, ZNRF1, SLC29A2, MEIS2, GFRA1,
WDR45, EPS15L1, OSBPL9, BICRAL, EVL, COG8, PSMD5, SLC39A1, GLG1, IREB2, ADGRV1, SYNE2, PMEPA1, DNAAF5, UBR4, CTNND2, DNAJC1, DNAJC22, NARS2, ZFC3H1, ERBB3, KSR2, PLA2G12A, MAML3, IQCB1,
DAAM1, KIAA0319L, RPS4X, ICA1, EPHA6, DCDC2, MED13L, ATAD2B, PBX3, SLC35E3, ARMH4, DCPH1, C2CD5, ITGB1, WWP1, RPL10A, SCAMP1, TOMM20, BCAS3, CANX, RERE, EPCAM, SETD5, RPRD1A, SRSF4,
ZC3H13, SRBD1, RPRD2, SPNS1, TPR, PNPT1, SLC44A1, LMBR1, DSPP, AKAP9, SASH1, UGDH, ZBTB35, CREBBP, TMCC1, NECAB1, ARSD, RBL1, STIL, NAALADL2, NBPF15, ATXN7L1, EEF1A1, PTPN4, SHISA9,
ABHD17B, NOL11, DHX36, NXNL2, SPATA17, EEF2K, BRI3BP, FAF1, EPC2, GATA3, ZNF611, PREPL, ZNF75D, ZFAND6, TMEM64, ELOVL6, TUBD1, TMEM164, MCM5, SNX29, IQGAP1, PTPRG, POLK, CCDC170, MAP4K3,
NRIP1, SH3BP5, INTS2, GPHN, HERC1, SNRPA, SMARCC2, RPS2, PARD3B, GALNT11, CDK13, PCED1B, IGF1R, TOP6BL, CSTPP1, DOCK1, ARL6IP6, CD47, AHNAK, RPS16, MECP2, COP1, HOOK2, ZMYND8, TLK1,
FBXL20, SDCCAG8, DCXR, NSMCE2, PNKP, DNAJB6, MARK3, NUP160, NUP155, NHSL1, SRSF10, NLK, UACA, ZDHHC20, CLASP1, GALNT10, WEE1, SEMA3C, GCN1, PARP4, NPNT, BRWD1, DDAH1, SOS1

Gene set: MCF7 EPOTHILONE A 1ΜM 24H
